Organism: Homo sapiens
Source: Harmonizome dataset Carcinogenome Chemical Perturbation Carcinogenicity Signatures
Set type: small molecule perturbation
Association: gene-small molecule perturbation associations by differential expression of gene following small molecule perturbation
Measurement: gene expression by L1000 assay

Increased expression (65):
- TXNRD1 (thioredoxin reductase 1)
- ABHD4 (abhydrolase domain containing 4, N-acyl phospholipase B)
- UGDH (UDP-glucose 6-dehydrogenase)
- AXIN1 (axin 1)
- ABCB6 (ATP binding cassette subfamily B member 6 (LAN blood group))
- KEAP1 (kelch like ECH associated protein 1)
- MYC (MYC proto-oncogene, bHLH transcription factor)
- HMOX1 (heme oxygenase 1)
- TEX10 (testis expressed 10)
- MVP (major vault protein)
- CXCL2 (C-X-C motif chemokine ligand 2)
- NOTCH1 (notch receptor 1)
- PNKP (polynucleotide kinase 3'-phosphatase)
- FOSL1 (FOS like 1, AP-1 transcription factor subunit)
- SQSTM1 (sequestosome 1)
- CBR1 (carbonyl reductase 1)
- P4HTM (prolyl 4-hydroxylase, transmembrane)
- SQOR (sulfide quinone oxidoreductase)
- PIH1D1 (PIH1 domain containing 1)
- SLC35A3 (solute carrier family 35 member A3)
- MCOLN1 (mucolipin TRP cation channel 1)
- CLPX (caseinolytic mitochondrial matrix peptidase chaperone subunit X)
- CSK (C-terminal Src kinase)
- PSMB10 (proteasome 20S subunit beta 10)
- RAP1GAP (RAP1 GTPase activating protein)
- GPC1 (glypican 1)
- HLA-DMA (major histocompatibility complex, class II, DM alpha)
- MAP7 (microtubule associated protein 7)
- INPP1 (inositol polyphosphate-1-phosphatase)
- PHKA1 (phosphorylase kinase regulatory subunit alpha 1)
- WDR12 (WD repeat domain 12)
- PRR15L (proline rich 15 like)
- RRAGA (Ras related GTP binding A)
- UCK2 (uridine-cytidine kinase 2)
- CYCS (cytochrome c, somatic)
- ASCC3 (activating signal cointegrator 1 complex subunit 3)
- CAPN15 (calpain 15)
- RPS6KA1 (ribosomal protein S6 kinase A1)
- RRS1 (regulator of ribosome synthesis 1)
- GNPDA1 (glucosamine-6-phosphate deaminase 1)
- SMIM40 (small integral membrane protein 40)
- ADGRE5 (adhesion G protein-coupled receptor E5)
- PEX6 (peroxisomal biogenesis factor 6)
- DNTTIP2 (deoxynucleotidyltransferase terminal interacting protein 2)
- ABL1 (ABL proto-oncogene 1, non-receptor tyrosine kinase)
- VPS28 (VPS28 subunit of ESCRT-I)
- CNPY3 (canopy FGF signaling regulator 3)
- NFATC4 (nuclear factor of activated T cells 4)
- CISD1 (CDGSH iron sulfur domain 1)
- TOMM34 (translocase of outer mitochondrial membrane 34)
- GPER1 (G protein-coupled estrogen receptor 1)
- NPDC1 (neural proliferation, differentiation and control 1)
- MRPS2 (mitochondrial ribosomal protein S2)
- LRP10 (LDL receptor related protein 10)
- LCN2 (lipocalin 2)
- KLHL21 (kelch like family member 21)
- FCGBP (Fc gamma binding protein)
- GNAI1 (G protein subunit alpha i1)
- CDC123 (cell division cycle 123)
- MED24 (mediator complex subunit 24)
- SLC10A2 (solute carrier family 10 member 2)
- BAG2 (BAG cochaperone 2)
- CYP4F11 (cytochrome P450 family 4 subfamily F member 11)
- CTSL (cathepsin L)
- PIK3R4 (phosphoinositide-3-kinase regulatory subunit 4)

Decreased expression (81):
- TLR4 (toll like receptor 4)
- CCNB2 (cyclin B2)
- ST6GALNAC2 (ST6 N-acetylgalactosaminide alpha-2,6-sialyltransferase 2)
- FGFR4 (fibroblast growth factor receptor 4)
- PEG10 (paternally expressed 10)
- TLE1 (TLE family member 1, transcriptional corepressor)
- ZNF586 (zinc finger protein 586)
- FBXL12 (F-box and leucine rich repeat protein 12)
- MYL9 (myosin light chain 9)
- TARBP1 (tRNA guanosine 2 -O-methyltransferase TARBP1)
- C5 (complement C5)
- PECR (peroxisomal trans-2-enoyl-CoA reductase)
- KDM3A (lysine demethylase 3A)
- ITFG1 (integrin alpha FG-GAP repeat containing 1)
- ACAA1 (acetyl-CoA acyltransferase 1)
- SNX11 (sorting nexin 11)
- RFC2 (replication factor C subunit 2)
- DCK (deoxycytidine kinase)
- HMGCS1 (3-hydroxy-3-methylglutaryl-CoA synthase 1)
- ATP6V1D (ATPase H+ transporting V1 subunit D)
- NISCH (nischarin)
- LDHD (lactate dehydrogenase D)
- ITIH3 (inter-alpha-trypsin inhibitor heavy chain 3)
- COPS7A (COP9 signalosome subunit 7A)
- ADI1 (acireductone dioxygenase 1)
- PDZD2 (PDZ domain containing 2)
- DDIT4 (DNA damage inducible transcript 4)
- ZDHHC6 (zDHHC palmitoyltransferase 6)
- BNIP3L (BCL2 interacting protein 3 like)
- PLG (plasminogen)
- SPAG4 (sperm associated antigen 4)
- COG4 (component of oligomeric golgi complex 4)
- NFKBIA (NFKB inhibitor alpha)
- ADH1A (alcohol dehydrogenase 1A (class I), alpha polypeptide)
- PPOX (protoporphyrinogen oxidase)
- ZMIZ1 (zinc finger MIZ-type containing 1)
- SERPIND1 (serpin family D member 1)
- SERPINC1 (serpin family C member 1)
- PIPOX (pipecolic acid and sarcosine oxidase)
- HMGCR (3-hydroxy-3-methylglutaryl-CoA reductase)
- DDX42 (DEAD-box helicase 42)
- ERBB2 (erb-b2 receptor tyrosine kinase 2)
- DNAJA3 (DnaJ heat shock protein family (Hsp40) member A3)
- MAT1A (methionine adenosyltransferase 1A)
- FCN1 (ficolin 1)
- CFHR2 (complement factor H related 2)
- AMBP (alpha-1-microglobulin/bikunin precursor)
- IFI44L (interferon induced protein 44 like)
- FDFT1 (farnesyl-diphosphate farnesyltransferase 1)
- FASTKD5 (FASTK mitochondrial RNA regulator 5)
- GNAS (GNAS complex locus)
- WASHC4 (WASH complex subunit 4)
- SHFL (shiftless antiviral inhibitor of ribosomal frameshifting)
- TOP2A (DNA topoisomerase II alpha)
- RFNG (RFNG O-fucosylpeptide 3-beta-N-acetylglucosaminyltransferase)
- LAP3 (leucine aminopeptidase 3)
- STAT1 (signal transducer and activator of transcription 1)
- FBF1 (Fas binding factor 1)
- AQP9 (aquaporin 9)
- PCBD1 (pterin-4 alpha-carbinolamine dehydratase 1)
- ITIH2 (inter-alpha-trypsin inhibitor heavy chain 2)
- ALDH4A1 (aldehyde dehydrogenase 4 family member A1)
- VTN (vitronectin)
- PSME2 (proteasome activator subunit 2)
- RIDA (reactive intermediate imine deaminase A)
- PLP1 (proteolipid protein 1)
- TSPAN31 (tetraspanin 31)
- SERINC5 (serine incorporator 5)
- OXTR (oxytocin receptor)
- KLHDC2 (kelch domain containing 2)
- IRF9 (interferon regulatory factor 9)
- USP6NL (USP6 N-terminal like)
- ZFYVE21 (zinc finger FYVE-type containing 21)
- HPX (hemopexin)
- ZNF443 (zinc finger protein 443)
- FARP2 (FERM, ARH/RhoGEF and pleckstrin domain protein 2)
- PAH (phenylalanine hydroxylase)
- SERPINA10 (serpin family A member 10)
- HERPUD1 (homocysteine inducible ER protein with ubiquitin like domain 1)
- HMGCS2 (3-hydroxy-3-methylglutaryl-CoA synthase 2)
- MAP4K4 (mitogen-activated protein kinase kinase kinase kinase 4)

Gene set: CRCGN010_HEPG2_24H:C01
tert-butylhydroquinone 40.0 um perturbation at 24 h in HEPG2 (Carcinogenome)
